Set: CPC019 A375 6H-BRD-K95673125-10.0
Species: Homo sapiens
Database: Enrichr library LINCS L1000 Chem Pert
Set type: genes differentially expressed after treatment with a drug or compound
Resource: https://clue.io/

Up-regulated or higher (27):
RPP38, BRD3OS, KATNA1, LILRA6, AMIGO2, AAK1, IL27RA, ZNF10, EIF4B, PROM1, MPZL1, DNMT1, IFT74, ARPP19, SFRP1, YRDC, ZSCAN2, DTNB, KCNMA1, KLHL20, AP1S1, NEU2, CHAC1, LOC145678, HSPH1,
MARS1, NSUN6

Down-regulated or lower (7):
- CACNB1 (calcium voltage-gated channel auxiliary subunit beta 1)
- CD6 (CD6 molecule)
- COL2A1 (collagen type II alpha 1 chain)
- EIF3H (eukaryotic translation initiation factor 3 subunit H)
- GYS1 (glycogen synthase 1)
- KRT10 (keratin 10)
- NTRK2 (neurotrophic receptor tyrosine kinase 2)
